Organism: Mus musculus
Source: Enrichr library Drug Perturbations from GEO
Set type: genes differentially expressed after treatment with a drug or compound
Resource: http://www.ncbi.nlm.nih.gov/geo/

Up-regulated or higher (271):
Sult1e1, Cxcl1, C9, Azgp1, Serpina3n, Lox, Pfkfb1, Myl3, Reg3g, Tmem232, Clca1, Ca5b, Hipk3, Bpifa1, Ccl2, Edn2, Fcna, Lce3a, Tox3, Edn1, Spp1, Pierce1, Dgat2, Krtdap, Rbfox3,
Nppa, Glb1l2, Lep, Ttr, Gsta3, Lce1c, Cbs, E430024C06RIK, Zfp185, C1qtnf9, Serinc3, Ccn3, Orm1, Pmvk, Pmaip1, Prrg3, Fgb, Gm3579, Hs3st1, Cfd, Asb11, Sema5a, Nid2, Krt4, Apoc3,
Aldh3a1, Serpina3m, Lrrc26, Cyp2b10, Tff2, LOC100504128, Hspa1b, Lonrf3, Cxcl13, Cyp4a12a, Bhmt, Nmb, Arxes2, Ca3, Dpep1, Tecrl, Gadd45g, Pla1a, Gc, Timp4, Acsm3, Akr1c14, Cxcl17, Slc6a14, Gfpt2,
Tmem116, Apoa1, Ephx2, Serpina1c, Fabp4, Cyp2a5, Slc2a4, 3930401B19Rik, Rgcc, Itgbl1, Adm, Fabp2, Abca1, Apoa2, Ccbe1, Adipoq, Hey1, Scgb3a1, Doc2b, Wfdc6a, Ctsh, 1200016E24RIK, Mup10, Ifrd1, Mylip,
Glul, Aoc3, Tubd1, Fam107a, Naxd, Mapk13, Vsig4, Amy1, Crct1, Kyat3, Ighg2b, Smpx, Atf3, Bnip3, Calca, Cyp2e1, Angptl8, Sult1a1, Ovol2, Galnt15, Gnmt, Cdkn1a, Selenbp1, Rab3c, Rsph14,
Serpina1a, Il6, Rasd1, AW987390, Xdh, Chad, Cyp3a13, Rasgef1b, Gdpd2, Omd, Gsto1, Slc10a6, Uchl1, Slc47a1, Cidea, Aldh6a1, Id4, Fkbp5, Mrap, Dusp6, Clec12b, Bhlhe40, Cidec, Perp, Myrip,
Tcap, Igkv15-103, Smoc1, Mt2, Serpina3k, Fst, Prcd, Abca4, Itm2a, Cnmd, Gria3, Sprr3, Itgb1bp2, Thrsp, Mup7, Retn, Orm3, Agt, H19, Mlxipl, Klf15, Slc38a4, Me1, Agpat2, Mctp1,
Mnmip1, Pxmp2, Ier3, Kcnk1, Hspa1a, Mbd1, Krt15, Cxcl2, Fosb, Hes1, B230114P17Rik, Glb1l3, Tmod1, Hacd2, Cxcl10, Calml3, Lce3c, Adgrl3, Arxes1, Fam25a, Cripto, Slc16a9, Scd1, Sec14l4, Igfbp6,
Loricrin, Sult1d1, Plin4, 1200015M12Rik, Lrtm2, Has1, Ccl7, Phyhd1, Muc5b, Fibin, Ivd, Cfap119, Krt13, Adh7, Fasn, LOC100504837, Prg4, Rasl10b, Lamc3, Npas2, Mt4, Timp3, Aldob, Fga, Jchain,
Ppy, Hpgd, Bpifb1, Fmo3, Acta1, Srl, Myl2, Cps1, Tspan11, Slc15a2, Ngp, Prodh, Alb, Itih5, Fgfbp1, BB144871, Khk, Tmem45b, Rasl11a, Sprr2a1, Depp1, Tcn2, Cdo1, Rgs5, Myh8,
Cox6a2, Pon1, Gstz1, Cry1, Ahsg, Lce3f, Cytl1, Depdc7, Adig, Cyp2d22, Cd163, Scd2, Ndrg2, Slc6a2, Lpl, Map3k6, Hpx, Fmo1, Ptgs1, Heph, Bmp2

Down-regulated or lower (328):
Txk, P2ry6, Padi2, Nrros, Treml4, Pstpip1, Slc7a10, Lcp1, Ces2g, Irag2, Ms4a6b, Cd244a, Tlr13, Mettl24, Plcg2, Ccn1, Trim30b, Was, Hs2st1, Rnase6, Bmper, Ndnf, Rasgrp3, Fabp1, Tbxa2r,
Irgm2, Itgb2, Gbp7, Pltp, Klrg1, Cxcr5, Oas1a, Pycr1, Cd79b, Fyb1, AB124611, Cacna1c, Nfam1, Gpsm3, Ifitm6, Thy1, C1qtnf2, Pou2af1, Mgl2, Cd79a, Plbd1, Snord47, S100a9, S100a4, Csf3r,
Ms4a4b, D430019H16Rik, Slc27a3, Adamts1, Ppp1r3d, Gzma, 2610507I01Rik, Dbp, Srpx2, Xlr3b, Bnip1, LOC665506, Npnt, S1pr5, Klf2, Scn3a, Mrc2, Ccl21a, Pamr1, H2-DMb2, Padi4, Btk, Lilrb4a, Klrd1, H2-Ab1,
Gap43, Irf8, Spns2, Ctsw, Myo1g, Wfdc1, Sell, Cd52, Cd72, Mmrn2, B3gnt9, Klre1, Rac2, H2-Oa, Blk, P2ry10, LOC381765, Pld4, Cd300lb, Ifi211, Pcdhb20, Impdh1, Col6a3, Amz1, Tnfsf10,
Pira2, H2-T24, Tubb2a-ps2, Clec4e, Mefv, Cd48, 2610027K06Rik, Clec11a, Iglc2, Apln, Kdelr3, Lair1, Them6, Armc7, Cd300ld, Plekho2, Gyg1, Tyrobp, H2-Aa, Oasl2, Sfrp2, Slc11a1, Loxl1, Mmp9, Ms4a1,
Cd22, Tmem252, Igtp, Grp, Tmcc2, Ncf2, Hcls1, Ccl5, Gzmb, Plscr3, Sema4d, Lsp1, Cd19, Naip5, Irf7, Klra8, Ces2b, Aif1, Cybb, Clec4a3, Nlrc5, Scn7a, Matn4, Gamt, Sirpb1a,
Trem3, Ccn5, Dysf, Col17a1, Epsti1, 9530053H05Rik, Zbp1, Col3a1, Cd300a, Ptprc, Cd37, Pglyrp1, Ptpro, Fcer1g, Btla, Nckap5, Plxdc2, Gpr65, Tnfrsf13b, Sstr4, Rasgrp4, Naip2, Emilin2, Gbp10, Tmem132c,
Gpr171, Itgal, Selplg, Cdk5rap1, Ptpre, Iigp1, Tubb1, Fgr, Pcdhb17, Mmp2, Itgam, Itgax, Nr1d1, Col13a1, Map4k1, Irf5, Radil, Dck, BC035044, Ccr7, Pik3r5, Fendrr, Il2rg, Slc16a3, Akna,
Mir17hg, Gbp8, Dapl1, H2-Ob, Fcmr, Mndal, Arhgap45, Cyth4, Arap1, Rassf5, LOC73899, Ly86, Il17ra, Lbh, Trim30a, Ripor2, Ushbp1, Phactr1, Pik3r6, Podxl, Scn3b, Ly6d, LOC100038947, Slc26a4, Igsf6,
Def6, Wfdc17, Marchf1, Coro1a, Spib, Nxpe4, Pira1, Ifi209, Serpina3g, Adgre4, Fes, Cd8b1, H2-DMa, F5, Slfn8, Plac8, Fpr2, Gm10700, Bst2, Stk10, Rtl8a, Stap1, Ccr2, Gbp6, Ncf4,
Slfn1, Prkcb, Acod1, Slc28a2, Gimap3, Pilra, Calhm6, Adgrg3, Stat4, Prex1, Cd69, Iglc3, Bank1, Tnfaip8l2, Aplnr, Pilrb1, Ido1, Myo1f, Mical1, Wnt2, Gpr18, 9530082P21Rik, Klhl6, Cd3d, Tbc1d10c,
Evi2b, Pirb, 2810433D01Rik, Slfnlnc, Nkg7, Samd12, Sash3, Hck, Spi1, Klra3, Klrk1, Cd3g, Gbp3, Apoc2, Cxcr2, 9630010G10Rik, Tifab, Tmem119, Psmb9, Cxcl12, Nfe2, Ifi44, Slc38a5, Mmp12, Gpsm2,
AI447881, Ltb, Ciita, H2-DMb1, Mirlet7d, Cxcl14, Slurp1, Hpcal4, Il18rap, H2-Eb1, Nrep, Itgb7, Cr2, Nptx1, Egfl6, Spn, Tk1, Tlr1, Lst1, Cthrc1, Ms4a4c, Ms4a6c, Il1b, Slfn4, Csf2rb2,
Fermt3, Il2rb, Gpr35

Gene set: dexamethasone DB01234 mouse GSE11056 sample 3358
Study: GSE11056
